Gene list: GSE252988 0 V 1 LEFAMULIN HUMAN
Species: Homo sapiens
Database: Enrichr library RummaGEO DrugPerturbations 2025
Study: GSE252988
Set type: genes differentially expressed after treatment with a drug or compound
Resource: https://rummageo.com/

Up-regulated or higher (288):
ABCA7, ABCC2, ABCC6, ACACA, ACAD11, ACE, ACLY, ACOT1, ACSL3, ACSL4, ACSS2, ADIPOR2, AGAP9, AGBL2, AGO4, AIG1, AKAP11, AKT3, ALDOC, ANKRD10, ANKRD36, ANXA4, ARGLU1, ARHGEF28, B4GALT5,
BARX1, BCL2L2, BHLHE40, BICDL1, BMF, BPHL, BRIP1, CABLES2, CAPN12, CARMIL3, CCDC6, CCM2, CCNG2, CCNL1, CD164, CEBPG, CEND1, CERS2, CERS4, CERT1, CHFR, CLCN6, CLIC3, COXFA4L2, CPEB4,
CRYL1, CT45A10, CYP4F2, CYP51A1, CYTH1, CYTH3, DCAF11, DENND10, DHCR24, DHCR7, DIDO1, DNAAF9, DNASE1L1, DND1, DOCK5, DSCAM, DUSP3, DVL2, ECH1, EGFL7, ELOVL5, ELOVL6, ENOX1, ENSA, ERG28,
ERN2, FABP1, FADS2, FAM174A, FAM90A1, FASN, FBXL12, FDFT1, FDPS, FLVCR1, FNDC4, FNIP2, FOXN3, FRK, FZD4, FZD5, GABRR2, GALK2, GARIN1A, GGACT, GGPS1, GNE, GPAM, GPR157, HDAC6,
HES6, HINT3, HMGCR, HMGCS1, HSD17B12, HSD17B7, HYAL3, ID2, IDI1, IL1A, IL7R, IMPG2, INHBE, KLC3, LCN10, LDHD, LIN54, LIPG, LMBR1, LPIN1, LRP8, LRRC56, MAP1B, MAP3K15, MAP4K5,
MAPK6, MEGF9, MEIOC, MFSD8, MICA, MICB, MLXIPL, MMAB, MPZ, MROH2A, MSMO1, MTHFR, MTMR10, MUSK, MVD, MVK, MYO15A, MYOCOS, NAA80, NABP1, NAT9, NBEAL1, NBPF15, NEURL2, NHLRC3,
NHSL1, NOL3, NPAS2, NPC1, NPC1L1, NSDHL, NT5C1A, NUPR1, OMP, OSBPL2, OSBPL9, OSGIN2, PABPC1L, PCSK9, PCYT2, PDPK1, PER3, PFKFB2, PFKFB4, PGGHG, PI4K2A, PIP4P1, PMPCB, PNPLA3, POLR3GL,
PPARGC1A, PRSS22, PRSS8, PRXL2A, PSPH, QPRT, RAB22A, RAB26, RAB5B, RBCK1, RDH11, RHOBTB3, RIMBP3C, RIPK1, RNF141, RNF2, RPRD1A, RRAGB, RRAGC, RRAGD, RTN4R, SAT2, SC5D, SCCPDH, SCD,
SCGB1D1, SCML1, SCNN1A, SCRG1, SECTM1, SELENOI, SEPTIN10, SERPINE1, SFI1, SGK3, SH3D19, SH3YL1, SHBG, SHC2, SLC12A4, SLC16A13, SLC20A1, SLC22A3, SLC29A2, SLC2A4, SLC31A1, SLC38A3, SLC44A1, SLC50A1, SLC71A1,
SMAD2, SMCO1, SMIM14, SMPD1, SNAI3, SNN, SNTB1, SNX25, SNX33, SOAT2, SPDYC, SPTBN1, SQLE, SREBF2, SSUH2, STARD4, STBD1, STOX1, STXBP1, SV2A, SYNC, SYNE4, SYT12, TDRKH, TECRL,
TIMM10B, TIPARP, TM7SF2, TMEM135, TMEM41B, TMEM97, TMPRSS9, TMT1A, TP53INP1, TP53INP2, TRIB3, TRIM73, TSC22D3, UGCG, USP25, USP32, USP33, VAMP8, VEGFA, VMA22, VMAC, VPS37D, VSX2, WASHC2A, WASHC2C,
YIPF6, ZDHHC17, ZFYVE1, ZKSCAN1, ZKSCAN2, ZNF114, ZNF554, ZNF697, ZNF700, ZNF789, ZNF792, ZYG11A, ZZZ3

Down-regulated or lower (419):
AACS, ADGRD2, AHCY, AHSA1, AJUBA, AK2, AKIP1, AKR1B1, ALDH16A1, ALDH18A1, ALYREF, ANKS4B, ANP32A, ANP32B, ANP32E, AP2S1, ARF6, ARL6IP4, ARPC2, ASXL1, ATP2A2, ATP5F1A, ATP5F1B, ATP5F1D, ATP5MG,
AXIN2, BANK1, BASP1, BLM, BRD1, BRD4, BUD23, C11orf98, C12orf43, C1QBP, CACTIN, CAMSAP3, CANT1, CAPRIN1, CARM1, CASC3, CAVIN3, CBX2, CCAR2, CCDC12, CCDC9, CCNI, CCT3, CCT5, CDIP1,
CENPW, CENPX, CFLAR, CHAF1A, CHAF1B, CHTOP, CHURC1-FNTB, CIAPIN1, CILP2, CISD3, CKAP2L, CKLF, CMTR1, CNDP2, CNPY2, COX15, CPED1, CPLX2, CPSF6, CREBBP, CS, CSE1L, CSNK2A2, CSTF2, CTCF,
CTDNEP1, DAGLB, DALRD3, DAZAP1, DCAF8L2, DDX56, DGCR8, DHODH, DHX9, DKK1, DLGAP4, DNAAF5, DNAJC5, DNAJC9, DNPEP, DOHH, DROSHA, DUS2, DUT, ECPAS, EFNB1, EFTUD2, EIF4A1, EIF4A3, EIF4G1,
EIF4H, EIF5AL1, EIF5B, ELAC2, ELAVL1, EMG1, EMILIN1, ERGIC3, ERH, ERI3, ESPL1, ESYT1, EXOSC2, EXOSC8, EZR, FABP5, FAM110B, FANCD2, FARSB, FASTKD4, FBL, FBRS, FDXR, FGFR2, FKBP4,
FLAD1, FRAS1, GADD45GIP1, GATA6, GATB, GDNF, GEMIN6, GLRX3, GMNN, GMPS, GNPDA1, GRB2, GRPEL1, GSPT1, GTF2H4, GTF3C5, GYS1, H2AC14, H3C7, HELLS, HIGD1B, HNRNPAB, HNRNPC, HNRNPD, HNRNPM,
HNRNPU, HNRNPUL1, HPS6, HSP90AB1, HSPA4, HSPA5, HSPBP1, HUWE1, IDH3A, IDH3B, ILF2, IMP4, INCENP, IPO4, IPO9, ISM1, ITPKB, KARS1, KDELR1, KDM5C, KHDRBS1, KHSRP, KIF22, KIF23, KIFC1,
KLC1, KNSTRN, KPNA2, KPNB1, KRT10, LAIR2, LARS2, LDLR, LIMK1, LMNB2, LRIG1, LSM10, MAD2L1BP, MALSU1, MCM4, MCM7, MDC1, MDH2, MED25, MED6, MESD, METTL17, METTL3, MICAL3, MIPEP,
MMADHC, MRPL14, MRPL16, MRPL30, MRPL39, MRPL4, MRPL40, MRPS23, MRPS34, MRPS35, MRTO4, MTHFD1, MUCL1, MYG1, NASP, NCAPG, NCAPH, NDUFAF8, NDUFS3, NDUFS5, NECTIN1, NECTIN2, NFATC4, NFIX, NHP2,
NHSL3, NKX2-5, NME1, NOP14, NR2F2, NSFL1C, NUDT1, NUMA1, NUP188, NUP88, ODF2, OTUB1, PA2G4, PABPC4, PACS1, PAFAH1B1, PAK4, PARK7, PARP2, PCLAF, PCNT, PFDN2, PFN2, PHB2, PHLDA3,
PIMREG, PINX1, PITX1, PKP2, PLK1, PML, POLA2, POLE3, POLR1B, POLR1D, POLR3H, POLRMT, PPHLN1, PPIA, PPM1G, PPP1R14B, PPP1R8, PPP2CB, PPRC1, PRKCSH, PRMT1, PRMT2IP, PRPF19, PRPF31, PRPS1L1,
PSMA6, PSMB10, PSMB2, PSMD1, PSMD11, PSMD12, PSMD3, PSME3, PSMG3, PTMA, PTPMT1, PXMP2, PYDC1, RAB5IF, RAB8A, RAD51, RAG1, RAN, RAVER1, RBM14-RBM4, RBM4, RCC1, RCC2, RCCD1, RCL1,
RFWD3, RNASE7, RNPS1, RPL22L1, RPL27, RPL35, RPL36, RPL9, RPS18, RPS26, RPS28, RRM2, RRP12, RRP1B, RRP7A, SAC3D1, SAE1, SAFB, SAMM50, SART1, SART3, SCAF1, SDC1, SDHA, SEC24C,
SEC61B, SEH1L, SELENOH, SERBP1, SERPINA7, SETD1A, SF3A2, SF3B2, SF3B4, SGTA, SHCBP1, SIDT1, SKA1, SLC25A39, SLC35F2, SLC38A5, SLC9A1, SLX9, SMAP2, SMARCE1, SMC1A, SMG6, SNRPC, SNRPE, SNRPG,
SNW1, SRPRA, SRRM1, SRSF3, SRSF7, SRSF9, SSBP3, SSRP1, TACC3, TAF3, TAGLN2, TCHP, TDP1, TEAD2, TELO2, TEX101, TIMM10, TIMM23, TM7SF3, TMEM14B, TMEM161A, TMEM201, TNPO3, TOMM22, TOMM5,
TONSL, TPI1, TPM3, TRA2B, TRIM28, TRIM41, TRIM62, TRMT61A, TSEN54, TTI1, TUBA1B, TUBB, TUBB2A, TXNDC17, U2AF2, UBE2F, UBE2I, UBE2L3, UBE2R2, UBE2V1, UGT2B10, UNC119B, UNC93B1, UNG, UPK3B,
UQCC3, UQCRC2, USP39, VAPA, VDAC1, VGF, VPS33B, VWA1, WIPF2, XRCC1, XRCC5, XRCC6, YTHDF2, YY1, ZC3H18, ZNF346, ZNF385C, ZNF579, ZNF628
